CPC015 A549 24H-albendazole-10.0
Homo sapiens, Enrichr library LINCS L1000 Chem Pert

Set type: genes differentially expressed after treatment with a drug or compound
Resource: https://clue.io/

Up-regulated or higher (54):
ABCC6 ABCF1 ACAA2 AGRN AKAP13 ATF7IP ATP2A3 ATRX B4GALT7 C2 CACNA1I CASP1 CCL18 CCNB1 CCNO CDK1 COL10A1 COPZ1 CROCC DDR1 EDRF1 EIF2B3 EMC7 EPHB2 ERG
FAM149B1 FGF5 GATA3 GYG2 GYPB HCG4B IL13RA1 IMPG1 LAMP5 LINC00574 MPP3 NPC1 NQO2 NRG1 OXCT1 P4HA2 PIGB PMEPA1 PPP2R5D RPN1 SH3BP5 SOX11 SYK TCERG1 TIPARP
TNFRSF4 ZNF512B ZSCAN12 ZZEF1

Down-regulated or lower (110):
- ABCC8 (ATP binding cassette subfamily C member 8)
- AKAP13 (A-kinase anchoring protein 13)
- BNC2 (basonuclin zinc finger protein 2)
- PGGHG (protein-glucosylgalactosylhydroxylysine glucosidase)
- ELAVL4 (ELAV like RNA binding protein 4)
- GPR85 (G protein-coupled receptor 85)
- CNOT4 (CCR4-NOT transcription complex subunit 4)
- CMKLR1 (chemerin chemokine-like receptor 1)
- HBB (hemoglobin subunit beta)
- ATP2A3 (ATPase sarcoplasmic/endoplasmic reticulum Ca2+ transporting 3)
- PPFIBP2 (PPFIB scaffold protein 2)
- NAV2 (neuron navigator 2)
- ETF1 (eukaryotic translation termination factor 1)
- POU3F2 (POU class 3 homeobox 2)
- B3GALT1 (beta-1,3-galactosyltransferase 1)
- PSEN2 (presenilin 2)
- CASKIN2 (CASK interacting protein 2)
- ERGIC3 (ERGIC and golgi 3)
- GPD2 (glycerol-3-phosphate dehydrogenase 2)
- GIPC1 (GIPC PDZ domain containing family member 1)
- RRN3 (RNA polymerase I transcription factor RRN3)
- NRP1 (neuropilin 1)
- TM9SF3 (transmembrane 9 superfamily member 3)
- LSR (lipolysis stimulated lipoprotein receptor)
- KLHL35 (kelch like family member 35)
- CPNE6 (copine 6)
- MBNL2 (muscleblind like splicing regulator 2)
- DHX9 (DExH-box helicase 9)
- ANK1 (ankyrin 1)
- ITCH (itchy E3 ubiquitin protein ligase)
- GATA2 (GATA binding protein 2)
- ADH5 (alcohol dehydrogenase 5 (class III), chi polypeptide)
- ESR1 (estrogen receptor 1)
- KRT84 (keratin 84)
- CES3 (carboxylesterase 3)
- ANKRD12 (ankyrin repeat domain 12)
- KCNA3 (potassium voltage-gated channel subfamily A member 3)
- PLS1 (plastin 1)
- ABCC3 (ATP binding cassette subfamily C member 3)
- EPB41L1 (erythrocyte membrane protein band 4.1 like 1)
- SNHG20 (small nucleolar RNA host gene 20)
- AGL (amylo-alpha-1,6-glucosidase and 4-alpha-glucanotransferase)
- IL16 (interleukin 16)
- BLK (BLK proto-oncogene, Src family tyrosine kinase)
- NFIB (nuclear factor I B)
- AMOTL2 (angiomotin like 2)
- CD81 (CD81 molecule)
- CHN2 (chimerin 2)
- MLF1 (myeloid leukemia factor 1)
- KCND3 (potassium voltage-gated channel subfamily D member 3)
- RPAP1 (RNA polymerase II associated protein 1)
- LOC100170939
- CSGALNACT2 (chondroitin sulfate N-acetylgalactosaminyltransferase 2)
- NOX4 (NADPH oxidase 4)
- ABCC6 (ATP binding cassette subfamily C member 6)
- KIAA0485
- GNG5 (G protein subunit gamma 5)
- ASAH1 (N-acylsphingosine amidohydrolase 1)
- TIMELESS (timeless circadian regulator)
- DMPK (DM1 protein kinase)
- C14orf93 (chromosome 14 open reading frame 93)
- IGSF3 (immunoglobulin superfamily member 3)
- EDA (ectodysplasin A)
- FERMT2 (FERM domain containing kindlin 2)
- AKTIP (AKT interacting protein)
- EHMT1 (euchromatic histone lysine methyltransferase 1)
- PRR5 (proline rich 5)
- DPM3 (dolichyl-phosphate mannosyltransferase subunit 3, regulatory)
- CLN3 (CLN3 lysosomal/endosomal transmembrane protein, battenin)
- FGF14 (fibroblast growth factor 14)
- CD40 (CD40 molecule)
- IQGAP1 (IQ motif containing GTPase activating protein 1)
- RASA1 (RAS p21 protein activator 1)
- BMAL1 (basic helix-loop-helix ARNT like 1)
- ANK2 (ankyrin 2)
- APEH (acylaminoacyl-peptide hydrolase)
- TRPM3 (transient receptor potential cation channel subfamily M member 3)
- CLOCK (clock circadian regulator)
- LPCAT4 (lysophosphatidylcholine acyltransferase 4)
- MELK (maternal embryonic leucine zipper kinase)
- NOC2L (NOC2 like nucleolar associated transcriptional repressor)
- CAPRIN1 (cell cycle associated protein 1)
- GAPDH (glyceraldehyde-3-phosphate dehydrogenase)
- FBXW10B (F-box and WD repeat domain containing 10B)
- IL22RA1 (interleukin 22 receptor subunit alpha 1)
- ADGRE3 (adhesion G protein-coupled receptor E3)
- CALY (calcyon neuron specific vesicular protein)
- PROS1 (protein S)
- FMO2 (flavin containing dimethylaniline monoxygenase 2)
- ADM (adrenomedullin)
- GAR1 (GAR1 ribonucleoprotein)
- GIT2 (GIT ArfGAP 2)
- ACTB (actin beta)
- CALU (calumenin)
- CCL5 (C-C motif chemokine ligand 5)
- DNAH3 (dynein axonemal heavy chain 3)
- AMD1 (adenosylmethionine decarboxylase 1)
- METTL4 (methyltransferase 4, N6-adenosine)
- CCL18 (C-C motif chemokine ligand 18)
- RENBP (renin binding protein)
- FLJ42627 (uncharacterized LOC645644)
- CCDC144A (coiled-coil domain containing 144A)
- ITGA2 (integrin subunit alpha 2)
- ASCL1 (achaete-scute family bHLH transcription factor 1)
- PLEKHH3 (pleckstrin homology, MyTH4 and FERM domain containing H3)
- TSPAN3 (tetraspanin 3)
- EP300 (EP300 lysine acetyltransferase)
- GINS3 (GINS complex subunit 3)
- EPHA3 (EPH receptor A3)
- APMAP (adipocyte plasma membrane associated protein)
